Organism: Homo sapiens
Source: Harmonizome dataset Carcinogenome Chemical Perturbation Carcinogenicity Signatures
Set type: small molecule perturbation
Association: gene-small molecule perturbation associations by differential expression of gene following small molecule perturbation
Measurement: gene expression by L1000 assay

Increased expression (444):
CDPF1, WIF1, MYL9, SESN1, FDXR, INPP1, DDB2, PTGS2, FHL2, RGS2, ZNF79, TMEM40, GDI1, INTS3, PRKRIP1, ACTG2, MBD1, DYRK3, CSRNP2, UBE2Q1, ABL1, DNAJB2, GDF15, TEX14, BLCAP,
JUN, CCL11, GLT8D2, TERF2IP, ACTA2, PYCARD, TRIM22, POLD4, CDIP1, KLHL21, SLFN12, CNN1, RAP1GAP2, FBXO2, TUFT1, LAGE3, CDR2L, HOXB13, MYL6, STIMATE, NOD1, LRP10, WDR26, TACR2, ORAI3,
FAM50A, MXRA5, ARMCX2, ST6GALNAC2, RWDD2A, FCHO1, BTG2, ST6GALNAC5, TOR1AIP2, ATF3, MARCHF2, COLQ, SLC50A1, ATP6AP1, SRF, EFCC1, SUGCT, ZBED2, TRIM62, IL4R, MLF2, USP7, CCDC86, RFX5, FBXL12,
HTR1F, PGPEP1, PRSS8, GAS2, DNASE1L1, EDN1, MSI1, BTN2A2, CLTCL1, TBX21, TRIB1, TH, SUPT7L, ARMCX3, DEGS1, METTL22, TM7SF2, PSMB4, ZMAT3, PRKX, PNMA8A, OR2H1, SNCA, INSIG2, NISCH,
ADAM2, AICDA, L1CAM, KCNMB1, ALOXE3, MYO15A, MEOX1, FAT1, IP6K2, MDM2, ADAMTS13, MICALL1, DNAH17, OLFML2A, SERTAD2, KRTAP5-3, CYTH4, KPLCE, APOBEC3C, P4HA2, ABCD1, EDN2, KCNJ9, SEC31B, NVL,
KCTD5, EPHA2, KCNK1, ZKSCAN3, ZNF133, IL2RA, SRP14, CLDN9, ACTN3, NOP2, HMHB1, ECH1, P3H1, STK38L, ZNF211, MFAP2, CLUL1, ZNF654, KRT32, AEN, TGFB1I1, WNT10B, ULBP1, P2RX3, ALX3,
CHRNA3, TXLNA, CASP10, HSF2BP, NBPF3, COL4A5, LRIG2, ABL2, NOCT, WBP1L, PLXNB2, ARMCX6, ZNF14, ZNF304, KIR3DL3, MAGEL2, SLC25A22, SETD1A, GREM1, SRY, ZXDA, CLDN16, AMOTL2, LIF, PLAC1,
ROGDI, GRPR, IL12RB2, VAPA, PLA2G4C, OTUB2, PACC1, RFNG, CEL, ARSA, TMEM39A, SMUG1, PFKFB4, STEEP1, STAMBP, SLC35E2B, ZNF212, IQSEC2, VPS37C, QRICH1, LOC100533997, SLC8A2, VPS45, PRKACG, ZNF536,
MAPKBP1, CYP11A1, NR5A1, DENND4B, NKG7, PHF21A, FGF16, FGF6, BCORL1, ZSWIM8, HOXA3, TCEAL4, NUAK2, LPAR3, AOC2, ZNF821, KRT31, GPR143, HPSE2, DVL3, CELSR3, GCC1, HTR3B, TEC, PRSS50,
FN3K, PLEKHF1, DDX60, PRRG3, DDX27, TASL, PMAIP1, GPR21, TEX13B, PLEKHM2, EFNB1, SERPINB8, BCOR, GLP2R, ATG2A, CHRM2, ANO2, DALRD3, GPR75, CRYBA2, OR7A5, TNFRSF8, TOP1, CRLF2, MYH9,
PHAF1, PCDHA10, LHX3, FBXO46, CALCOCO1, S1PR2, POM121L2, KRT24, REM1, ZNF350, ZBTB48, IKZF1, COQ8B, TGM5, PSME2, HLA-B, ADAM8, MOSPD1, CLCN2, TIGAR, SRPK3, CDK9, RBM41, DGKA, FAM90A1,
SLC45A2, NGFR, OR2S2, PPL, RRH, PDE3A, FEV, FSHB, WNT7A, ARMCX1, RGL4, RBM22, REG1A, FBXW7, EFNA4, ALOX12B, LOC102725023, HLA-C, BICRA, CDK5RAP1, TRAFD1, LOC124906280, FSTL4, ADAM21, TAS2R16,
ZNF324, LOC128966586, STARD5, PPM1D, CD7, ZXDB, FBXW10B, CBX4, ZSCAN9, APBB3, IL25, LUC7L, SIN3B, RIGI, VCL, CCDC57, CCL8, GML, FAAP20, TNFRSF4, PHKG2, SPATA20, KIF17, MC2R, ADGRB2,
G6PC2, CHRNE, TNFSF9, IRF9, NXPE3, MARK1, KDM6B, TRPM1, FAM13B, GABARAPL2, KRT12, SAMHD1, IL24, DRC11, TNFSF12, WHRN, ZNF749, EPHA7, NSG1, ATP4A, PAOX, TPM1, PSG11, TNFAIP1, TTBK2,
ADRA2B, GJD2, NACAD, KPNA6, HSD3B2, PHLDA3, CTC1, SYT17, CDC16, TPM2, FAM53C, CXADR, LGALS1, TAS2R9, DCTN1, OR10H1, TKTL1, UCN, EPHX3, PACS1, TNFSF11, SUOX, DYNC1I1, CEP41, PSMC5,
HOXB1, ETV7, ERBIN, LITAF, ADAMTS12, TAAR2, ACVR2A, AP1G1, INKA2, FBXO28, OAS2, THBS3, ANKRD1, ZNF219, HECTD3, GRIN2A, CYBC1, HLA-G, SOCS2, TOM1L2, ENGASE, VAMP1, LIPF, ALAS1, TUBA8,
ZNF668, GTPBP2, CLCA4, STX12, OPLAH, HTRA2, LMOD1, TSHB, BNIP3, RNF40, PPIL6, KCND1, LUZP1, FECH, LIMK2, CCND2, HSPB3, KDM6A, ZNF548, FST, MTMR1, SPOCK1, IDH3G, HSPBAP1, PANX1,
ZNF550, TRIM21, EXOC6B, SOCS1, DAPP1, ASB1, SLC39A2, FOXE3, IST1, ABCA12, OSGIN1, DYRK4, CLTB, IPPK, KIAA0930, GH2, CHKB, SPTBN5, NIT1

Decreased expression (303):
CDC20 CCNB2 MSMO1 CCNA2 HACD3 DCK CDK1 KIF14 MAD2L1 MELK POLE2 CENPU ASPM PLK1 DDIT4 CDKN3 LBR PARP1 BIRC5 TIMM9 TTK TOP2A GINS2 PRC1 HJURP
DBF4 RACGAP1 ELOVL6 HMGB2 EZH2 CD58 DDX54 RXYLT1 UBE2C DLGAP5 MCM6 MPC2 ANAPC10 NFIL3 DEPDC1 NEK2 ANAPC15 TACC3 MCM5 CENPM KIF18A NUSAP1 LSM6 CKS2 H2AZ1
CENPA S100A8 ENOPH1 PAXIP1 PBK TCTA HMMR MAP3K5 TRIP13 STMN1 DDX10 NCAPG2 KIF4A LSM7 FAM216A NTAQ1 GPHN MYC COX16 ABCE1 ECT2 CDCA3 CLN6 SLC35F2 MRPS2
TPX2 TOMM20 CDC25B COG7 FBXO5 KIF23 TP53RK HSD17B11 HERPUD1 CDCA8 LANCL2 IPO7 CNIH1 HPRT1 SLC43A1 ALG9 SPC25 CYCS PSMG1 ASF1A CDC45 TSPAN3 KIF15 PGM1 EXOSC8
CCT6A RPAP3 KIF11 TARBP1 MPC1 CTNNAL1 NEIL3 TIPIN ATG5 NDUFAF4 UBXN8 LSM3 MRPL48 DEK ACSL1 PDSS1 TIMM13 HNRNPF NDUFB6 KIAA0586 ZWILCH EBAG9 VPS28 MSRA EXO1
AURKA CENPN DTYMK RPL26L1 CD302 LPGAT1 GMPS ALG5 MCRS1 ANP32B SIGMAR1 RUVBL2 PTTG1 UBE2V2 RPA3 ADRA2A VRK1 SNUPN MCM3 ITGB3BP CKAP2 CBR3 NQO2 SMARCB1 RRM2
DHFR HAT1 FANCI DNAJC7 MRPL3 RWDD1 YWHAH INSIG1 MCUR1 ACO1 PDIA5 ATAD2 SRPK1 ABCC4 SPAG5 GCSH SERPINA3 SUMF2 NPM1 ECHDC1 CISD1 ELP4 TBCE TMEM267 NSMCE4A
IPO5 AP1AR CCNB1 PPA1 KIFC1 OIP5 RFC4 MKI67 THOP1 GPN3 MCM10 KPNA2 NUP54 DTL POLA2 ITGAE TMPO EIF4EBP1 ARL6IP1 SUV39H1 TTC27 CDK4 WDR18 PSRC1 HSPA8
NMD3 CCNB1IP1 ASCC3 SLC35A1 LYRM4 MCM9 RLIG1 TFB2M CRLF3 ANO10 SLC1A5 SCML2 NUP205 SPA17 TKT SMC4 GPM6A SNRPA BLM RHOBTB3 RRM1 POLR3K RBMX CEP55 GNA11
RSRC1 AVEN SMAGP FOXM1 PPP2R3C EPB41L2 RBBP8 SLCO2B1 XYLT1 PSMA3 SLIRP CKAP5 MRPS33 ERCC6L EEF1E1 NCAPH STIL CD320 PIK3R4 CYP20A1 STOML2 CCDC59 PAM16 REEP5 ISOC1
PIMREG KIF20A HDAC2 AHCTF1 RAMP3 TUBGCP4 PTPRG SF3A2 DDTL UBA2 CENPS-CORT TDP1 FRG1 RNF130 HACD2 WDR12 UTP18 UCK2 PHGDH VDAC3 TMX1 IMPDH1 NPY1R GGH THEM6
PCLAF RMND1 NDUFS4 PTGES3 EIF3E RMI1 NUP37 MID1IP1 KLF2 DDX39A THG1L LDHB RFC3 PUS7L CLOCK NCAPD3 PKIG TRIM28 CDCA4 AHCY BOP1 ALG3 SCAMP4 ASB13 DDX46
CHEK2 ZNHIT3 SLC25A46

Gene set: CRCGN015_MCF10A_48H:M22
4-nitropyrene 101.93 um perturbation at 48 h in MCF10A (Carcinogenome)
